BCB000039-7531
Homo sapiens, Harmonizome dataset CMAP Signatures of Differentially Expressed Genes for Small Molecules

Set type: small molecule perturbation
Association: gene-small molecule associations by differential expression of gene following small molecule perturbation
Measurement: gene expression by microarray

Increased expression (99):
SLC17A2 CNOT3 LAMP1 IGHM CST6 KRT83 BGLAP HNMT ASAP3 TLE2 GNA13 CYP1A2 SLC24A1 RBM5 HR CDC14B SNAPC5 OLFML2A CLASP2 KIAA0040 CNOT4 ZDHHC17 LAIR1 WSCD1 MAPT
LOC441601 TBKBP1 LIMCH1 CSF1R ARL15 CDC42BPA NLE1 CAMK2B FGD1 NRSN2 MTNAP1 APBB2 ALOX15 NT5C CYP1B1 LOC157562 UNC5B CDC5L KCNG1 RECK BCAM DNAH3 LMCD1 DIAPH2 CYP1A1
DUSP6 IGL TAF6L ALDH1A3 MBD2 DNAJB12 WIPI2 DDR1-DT NUMA1 KCNMB3 ALDH1L1 ALS2CL TCF3 PMCHL1 SIPA1L3 PRF1 FLT4 CDKL3 RFTN1 SAMD4A GJB3 RAB27B YY2 MED16 NTF3
AP2A2 ICAM1 PLEKHO2 SKAP1 RRBP1 BBS9 NF2 PORCN ARHGEF26 LIMK1 BMERB1 R3HCC1L DYRK3 PADI3 MCM3AP HLF GLDC ATF7IP FBXL8 DEPDC5 TRIM3 TTC28 MYL4 AKAP13

Decreased expression (97):
RPL3L, PDZK1IP1, TBC1D2, TSPAN2, PALM, PPT2, HTR1A, SGK1, GPT, KCTD17, GNAZ, TM6SF1, SIGLEC15, GEMIN7, RGL1, TH, RNF39, STAB2, MUC3B, CEL, MINDY1, KLF3, SLC1A2, GATA4, ZKSCAN4,
APBB3, GSPT2, CYP11B1, CLGN, FLNC, TMEM8B, CPEB1, SPO11, SLC38A12, OR3A3, FAM135A, FBXL7, GDPD2, TSC22D4, HCK, HS3ST3B1, IL15RA, PLG, GABRR2, MEGF8, CASS4, CDKN2D, ABCA12, TICAM1, IFNA21,
BET1L, LINC00652, PCDHB6, EPHB6, S100A7, PRKG2, BCL6, CCL19, KCNA6, SERPINA7, DMTN, MTCP1, FILIP1L, BMP15, RNF170, OR1D2, EPHA2, SLC25A40, IL13, FAM110D, RFX3, PDE6B, NXPH3, BEX4, TUBA3D,
GFI1, CLTCL1, PDE9A, NELL2, LIM2, CNKSR1, CDK3, PRSS2, GBP2, CD160, SPACA9, RHBDD3, H3C6, APOH, MBTPS2, JAK2, TNNI3, TGFBR3, PNPLA2, ITPKB, CXADR, FGF8
